OCO-1112
Homo sapiens, Enrichr library LINCS L1000 Chem Pert Consensus Sigs

Set type: genes differentially expressed after treatment with a drug or compound
Resource: https://maayanlab.cloud/sigcom-lincs/#/Download

Up-regulated or higher (243):
HK2, RHOBTB3, NOS3, FOLR1, NUSAP1, CAPN1, SGK1, STC1, TYMS, CCNG2, ACAT2, WFDC1, NES, JPT1, OAZ1, KRT19, RTN2, PKM, HBD, MCM4, MRPL40, ASPM, NMU, MAGEA6, TMEM50B,
DTL, CXCL12, SLC31A2, GINS2, GREM1, CITED2, POLE2, HIRA, MAGEA3, TCL1A, MKI67, CLMN, PUDP, SFRP1, CDKN1C, LMNB1, SELENOT, IFITM3, CENPF, CDC20, CCL21, HAT1, LHFPL6, SELENOP, MAD2L1,
S100B, KDM6A, CLDN7, P2RX5, TGIF1, TMEM158, TGFBI, MBTPS1, RBFOX1, MYLK, GSTA1, CKB, ABAT, MAGEA12, PTTG1, CPE, FKBP4, SERHL2, PIP, HSBP1, PRSS8, GGH, PPOX, MT1X, ZNF652,
PTN, PON3, TAGLN, SLC2A1, LSM5, MOK, GNAS, EEF1A2, PON2, RNF125, ARMCX3, DNMT3B, RRAGD, ACTG2, OLFM4, FABP7, SKP2, INHBA, CASP10, FGF13, MCM6, SERPINA3, SEMA5A, CASP8, LUM,
GDF15, MUC1, TGM2, RFC5, SUV39H1, ARPC1B, MAPK1, KIF14, CENPU, TNC, TFRC, RRM2, GPM6B, ACTA2, MCM2, HPRT1, QPRT, TRIP13, PGAM1, ACTB, GLI2, SNCAIP, TENM3, MT1HL1, PRR15L,
EPCAM, TMEM45A, MT1E, TUBB2B, TFF3, COXFA4, FANCI, CES1, CDC25B, CXCL8, MARCKSL1, PDGFRA, TMSB15A, GAL, MT1H, IFITM1, IGF2BP3, COL9A3, HMGB2, TMEM176B, CTSK, GALNT3, PFN1, MMP11, PLEKHB1,
PALLD, CD9, SLC2A3, SPP1, SPARCL1, CCNB1, DLK1, HIC2, C1S, HSP90AA1, KRT18, DUT, TMT1A, ARPP19, MT1F, PEX11A, CSPG5, LGALS1, ESRP1, CKS2, ZWINT, MT1G, SELENBP1, NDUFB2, SPTSSA,
RANBP1, DPYSL3, COBL, MB, SCNN1A, MT1M, SH3BGR, TPM4, MAGI2, GTPBP8, CRLF3, ZYX, COX7B, MCM5, UBA1, FRZB, PCNA, SASH1, LXN, PMP22, MT2A, ADCY1, CARHSP1, ANGPT1, BUB1,
DST, ADARB1, EIF5A, IL6, PCOLCE, DBI, SHC1, OXA1L, YWHAH, LAMP5, NR2F1, AP3S1, SCGB2A1, TOP2A, TRA2A, SERPINF1, PDIA4, MKNK2, PRC1, GLUL, CADM1, STIMATE, DCLRE1C, ZNF106, CRKL,
SC5D, C1R, IGFBP5, MLXIP, PRKD3, MYH11, PCLAF, MAP7, SFRP4, ASPN, COTL1, TPBG, ABHD17A, S100A11, UGP2, THBS2, MMP9, OIP5

Down-regulated or lower (245):
AAMDC, ABCC3, ABCC4, ABCG1, ACSL1, ACSL3, ACSL4, ADGRG6, AHR, AKR1C1, AKR1C2, AKR1C3, AKT3, ALDH1A1, AMIGO2, ANXA13, ANXA4, AOAH, APBB1IP, APOL1, ARHGDIB, ASAP2, ASRGL1, ATP1A1, BAG6,
BCAT1, BCL11B, BEX1, BHLHE41, BMI1, BMP4, BMP6, BMX, BRD2, BRD4, BST2, CALM3, CARMIL1, CASKIN2, CCKBR, CCL4, CCL5, CCN2, CCR1, CD1E, CD2, CD34, CD3E, CD40, CD86,
CD8A, CEBPA, CHST15, CIAO3, CLGN, CLU, COL9A2, CPM, CPVL, CRCT1, CRIM1, CSF1R, CSF2RA, CST3, CST7, CX3CR1, CXCL10, CXCL11, CXCL3, CXCL5, CXCR2, CYBB, CYP24A1, DAPK1, DAXX,
DDX3Y, DKK1, DPP4, E2F2, EBI3, EFNB2, EHD2, EIF1AY, ENPP4, EPB41L3, F13A1, FBP1, FCGR2C, FKBP10, FLRT3, FPR3, FXYD2, FYB1, FZD6, GAB2, GALNT14, GAPDH, GASK1B, GATA6, GHR,
GIMAP4, GIMAP6, GJA1, GNA15, GNAQ, GPX2, GZMA, GZMH, HAL, HDLBP, HLA-DRB1, HMOX1, HPGD, IGFBP1, IGFBP6, IGSF6, IKZF1, IL15, IL18, IL18R1, IL1RN, IL2RB, IL7R, INTS6, IVL,
JAG1, KCNJ15, KCNK3, KCTD12, KDM5D, KLK11, KLRD1, KRAS, KRT16, LAIR1, LAMP3, LAPTM4B, LCK, LILRB4, LPL, LRPPRC, LST1, MCTP1, ME1, ME3, MEF2C, MFHAS1, MMP1, MMP7, MMRN1,
MS4A4A, MTMR11, MYO6, NELFE, NINL, NKG7, NOD2, NOVA1, NR1D2, NT5E, NTS, NUDT9, P2RY13, PAK1, PAPSS2, PCSK2, PDE1A, PDGFC, PI3, PIR, PLAAT3, PLBD1, PLCB3, PLD3, PPP1R13B,
PRKCH, PRKCQ, PRNP, PSEN1, PTGS2, PTX3, RASGRP1, RCAN2, RCN1, RCN3, RDH11, RFK, RGL2, RHCG, RHOBTB1, RPS4Y1, RRAS, S100A12, S100A7, S100A8, S100A9, S100P, SCEL, SEC31A, SELE,
SERPINB6, SGPL1, SH2D1A, SHB, SLAMF7, SLC16A4, SLC3A1, SLC47A1, SLC7A1, SLC7A11, SPAG16, SPRR1B, SRC, SRGN, SRSF11, STAT4, SULT1C2, TARP, TBC1D8, TBXAS1, TDG, TFEC, TGFBR2, THAP12, TIMM13,
TKTL1, TLE4, TLR2, TLR4, TLR7, TM4SF4, TM9SF3, TNFAIP2, TNFAIP3, TNFRSF9, TNFSF4, TOB1, TOMM40, TOX, TRAPPC3, TSPYL5, VWF, YME1L1, ZMPSTE24, ZSWIM8
